Organism: Homo sapiens
Source: Enrichr library LINCS L1000 Chem Pert
Set type: genes differentially expressed after treatment with a drug or compound
Resource: https://clue.io/

Up-regulated or higher (58):
MBNL2, CDKN1A, FHL1, SRGN, GALNT7, NRIP1, PRKAR2B, PLAAT3, PDCD4, SLC38A2, TPM2, CAP2, SPON1, PON2, RARRES1, TRIM22, CEACAM6, TRIM2, STC1, TOP1, DDIT4, TMEM45A, ADH1B, MOCOS, NCAM1,
SERPINB1, INPP1, LPIN1, TFF1, ITGB5, CSTA, TM4SF1, SELENOP, WNT5A, ASPH, H1-2, LPL, RHOBTB3, PEG10, CFD, PPIC, SCD, F13A1, SH3BP5, PDGFRL, IFI27, SFRP1, ZFPM2, NR4A2, COL15A1,
MMD, AGR2, SSPN, PCSK5, WDR45, KLHL41, LYZ, IER3

Down-regulated or lower (23):
- EPHA3 (EPH receptor A3)
- YWHAE (tyrosine 3-monooxygenase/tryptophan 5-monooxygenase activation protein epsilon)
- YWHAH (tyrosine 3-monooxygenase/tryptophan 5-monooxygenase activation protein eta)
- CDC20 (cell division cycle 20)
- TNC (tenascin C)
- AOC1 (amine oxidase copper containing 1)
- TLR4 (toll like receptor 4)
- CDK1 (cyclin dependent kinase 1)
- CD9 (CD9 molecule)
- SPOCK1 (SPARC (osteonectin), cwcv and kazal like domains proteoglycan 1)
- HOXC10 (homeobox C10)
- CXCL12 (C-X-C motif chemokine ligand 12)
- TMEM158 (transmembrane protein 158)
- IGFBP2 (insulin like growth factor binding protein 2)
- PDLIM1 (PDZ and LIM domain 1)
- CXCL14 (C-X-C motif chemokine ligand 14)
- VDAC1 (voltage dependent anion channel 1)
- HEBP1 (heme binding protein 1)
- TBL1X (transducin beta like 1 X-linked)
- CA12 (carbonic anhydrase 12)
- COTL1 (coactosin like F-actin binding protein 1)
- PLK1 (polo like kinase 1)
- AUTS2 (activator of transcription and developmental regulator AUTS2)

Gene list: LJP009 MCF7 24H-BX-795-3.33
